DNAJC7
Homo sapiens, CM4AI KOLF21J CRISPRi Gene Perturbation Atlas, Harmonizome

Up-regulated genes (242):
A1CF AADACL4 ABRAXAS1 ADGRE3 ANKRD12 ANKRD20A1 ANKRD62 ANKS4B APBB3 AQP6 ARHGDIB ASCC2 ASCL2 ATOH7 BRF2 C1orf174 C1QTNF9B C3orf22 C6orf132 C8orf90 C9orf152 CACNG5 CBFA2T3 CD14 CD300LG
CD3D CD52 CD84 CDHR5 CFAP45 CFAP65 CHRNA6 CIB2 CIMIP4 CLCN1 CNGB1 CNTN2 COL21A1 COX7A1 CROCC2 CRYGN CSNK2A3 CSTA CXorf65 CYP4B1 CYSLTR1 DAP DCAF10 DYNC2I2 EDN3
EIF2S1 ENPEP ERVW-1 EXOC1 EXOC1L EXOC3L4 F2 FAM107A FAM135B FAM221A FAM228A FAM240C FANCL FBXO24 FBXO39 FGF9 FOXC1 FOXD3 GALNTL5 GBP6 GCLM GDF6 GJA4 GJB1 GPBAR1
GREM1 GRM2 GSTA1 GTF2H3 HADH HEATR9 HELT HKDC1 HNF1B HOPX HSD17B11 HSD3B7 HSPB2 HTD2 HTR3D ICAM2 IDO2 IFNK IGSF22 IL17B IL21R IL5 INSRR INSYN1 IPO7
IQCF1 ISL1 ITGA8 ITIH2 ITIH6 JUND KANSL3 KDF1 KLB KLHL29 KLRF1 LAMTOR4 LIN28A LKAAEAR1 LOC124901449 LRRN4 LRTM2 LSM4 LY6G5C LY96 LYLDT1 MAGEA3 MAGEA4 MAGEB1 MAPK6
MC5R MEIKIN MGAM2 MICAL2 MICOS10 MIIP MME MMP10 MMP20 MOG MPPED1 MROH5 MS4A3 MUC7 MYOM3 MYZAP NBR1 NCALD NPAP1 NPBWR1 NPFFR1 NYX OIT3 OR13A1 OR1R1
PAPOLB PAX3 PAXBP1 PGLS PGR PHF7 PI16 PLA2G12B PLK5 PLXNA3 POU2AF1 POU4F1 PREB PRLR PRODH2 PROP1 PRSS22 PSCA PSMC4 PTPN23 QTGAL RBBP6 RBM20 RBM34 RGL4
RILPL1 RIMOC1 RNF113B RNF183 RNF222 RNF4 RPL11 RSPH4A RSPH6A RSU1 RTL9 SAA4 SCGB3A1 SCNN1D SDCBP2 SEMA3G SEMA6C SERINC4 SFT2D2 SGPP1 SH3TC1 SHOX2 SKIC3 SLC12A3 SLC25A41
SLC25A45 SLC45A2 SLC52A1 SLK SNTB1 SOX30 SPATA3 SPATA46 SPI1 SPOP ST6GAL2 STING1 STRIP2 STX6 SVEP1 TBC1D3I TCEAL3 TDRD9 TEX13B TEX2 TEX26 TFAP2A THAP8 TMC3 TMEM101
TMOD4 TNS4 TPH1 TPSD1 TPTE TRAPPC1 TRAPPC3L TSLP TUBB8 TXNDC8 USH1G UTP18 VWA3B ZEB2 ZNF575 ZNF789 ZSWIM9
